Organism: Homo sapiens
Source: Enrichr library SysMyo Muscle Gene Sets
Set type: genes differentially expressed in disease samples or models against controls
Resource: http://sys-myo.rhcloud.com/

Down-regulated or lower (93):
- KCTD17 (potassium channel tetramerization domain containing 17)
- XAB2 (XPA binding protein 2)
- CDH22 (cadherin 22)
- PGAP4 (post-GPI attachment to proteins GalNAc transferase 4)
- PLEKHB1 (pleckstrin homology domain containing B1)
- AGAP2 (ArfGAP with GTPase domain, ankyrin repeat and PH domain 2)
- IRX5 (iroquois homeobox 5)
- TTC39A (tetratricopeptide repeat domain 39A)
- NACC1 (nucleus accumbens associated 1)
- EPB41 (erythrocyte membrane protein band 4.1)
- KIF25 (kinesin family member 25)
- FSCN2 (fascin actin-bundling protein 2, retinal)
- AL022341.3
- SAMD4A (sterile alpha motif domain containing 4A)
- RNF123 (ring finger protein 123)
- INTS1 (integrator complex subunit 1)
- SLC26A9 (solute carrier family 26 member 9)
- MAN2A2 (mannosidase alpha class 2A member 2)
- DPP9 (dipeptidyl peptidase 9)
- GGN (gametogenetin)
- EXTL3 (exostosin like glycosyltransferase 3)
- COX10 (cytochrome c oxidase assembly factor heme A:farnesyltransferase COX10)
- RAD23A (RAD23 nucleotide excision repair protein A)
- HAPLN2 (hyaluronan and proteoglycan link protein 2)
- SCN1B (sodium voltage-gated channel beta subunit 1)
- CYP4B1 (cytochrome P450 family 4 subfamily B member 1)
- LIMK1 (LIM domain kinase 1)
- AC079586.1
- SYT5 (synaptotagmin 5)
- DMTN (dematin actin binding protein)
- RHPN1 (rhophilin Rho GTPase binding protein 1)
- RGS3 (regulator of G protein signaling 3)
- VPS4A (vacuolar protein sorting 4 homolog A)
- SIVA1 (SIVA1 apoptosis inducing factor)
- PKD1 (polycystin 1, transient receptor potential channel interacting)
- SNTA1 (syntrophin alpha 1)
- TOM1L2 (target of myb1 like 2 membrane trafficking protein)
- VSIG2 (V-set and immunoglobulin domain containing 2)
- ADGRB1 (adhesion G protein-coupled receptor B1)
- TYRP1 (tyrosinase related protein 1)
- PLEKHN1 (pleckstrin homology domain containing N1)
- EPO (erythropoietin)
- ABTB2 (ankyrin repeat and BTB domain containing 2)
- PPP1R3F (protein phosphatase 1 regulatory subunit 3F)
- PLEC (plectin)
- TNFRSF10C (TNF receptor superfamily member 10c)
- ZER1 (zyg-11 related cell cycle regulator)
- MPPED1 (metallophosphoesterase domain containing 1)
- SBF1 (SET binding factor 1)
- NCOR2 (nuclear receptor corepressor 2)
- SOX9-AS1 (SOX9 antisense RNA 1)
- FLT4 (fms related receptor tyrosine kinase 4)
- ARHGAP35 (Rho GTPase activating protein 35)
- RP13-870H17.3
- SCGB1D2 (secretoglobin family 1D member 2)
- EVX1 (even-skipped homeobox 1)
- CRYBB3 (crystallin beta B3)
- BARX1 (BARX homeobox 1)
- ODAD1 (outer dynein arm docking complex subunit 1)
- TSSK6 (testis specific serine kinase 6)
- ZBTB47 (zinc finger and BTB domain containing 47)
- FLII (FLII actin remodeling protein)
- NR1H2 (nuclear receptor subfamily 1 group H member 2)
- RP3-400B16.1
- SLC22A6 (solute carrier family 22 member 6)
- FCHO1 (FCH and mu domain containing endocytic adaptor 1)
- ERBB4 (erb-b2 receptor tyrosine kinase 4)
- SPEG (striated muscle enriched protein kinase)
- PWWP2B (PWWP domain containing 2B)
- RP5-1061H20.3
- SACK1G (scaffolding CK1 anchoring protein G)
- DTX2 (deltex E3 ubiquitin ligase 2)
- MYH14 (myosin heavy chain 14)
- LHX1 (LIM homeobox 1)
- LSM14B (LSM family member 14B)
- TOGARAM2 (TOG array regulator of axonemal microtubules 2)
- MPPED2 (metallophosphoesterase domain containing 2)
- DLGAP4 (DLG associated protein 4)
- TARS3 (threonyl-tRNA synthetase 3)
- DNAJC12 (DnaJ heat shock protein family (Hsp40) member C12)
- GFER (growth factor, augmenter of liver regeneration)
- ATG4D (autophagy related 4D cysteine peptidase)
- CCR3 (C-C motif chemokine receptor 3)
- TUBA8 (tubulin alpha 8)
- FOXP3 (forkhead box P3)
- NKX2-8 (NK2 homeobox 8)
- SMIM1 (small integral membrane protein 1 (Vel blood group))
- LGI1 (leucine rich glioma inactivated 1)
- TRIML2 (tripartite motif family like 2)
- CRYGC (crystallin gamma C)
- ICAM5 (intercellular adhesion molecule 5)
- ZBTB7A (zinc finger and BTB domain containing 7A)
- STK40 (serine/threonine kinase 40)

Gene set: MGS412 Human child male DMD v healthy GSE38417
Study: GSE38417
